BA-74-EG74_1uM
Homo sapiens, Harmonizome dataset NIBR DRUG-seq U2OS MoA Box Gene Expression Profiles

Dose=1uM, Cardarine, Insulin Sensitizers;PPARdelta Agonists targeting PPARD (Novartis, 9803963)

Link: https://pubchem.ncbi.nlm.nih.gov/compound/9803963
Set type: drug perturbation
Association: gene-drug perturbation associations by differential expression of gene following drug perturbation
Measurement: gene expression by RNA-seq

Increased expression (6):
RPL31 ECH1 PPDPF TIMM8B RPL12 RPS18

Decreased expression (13):
CYFIP2, ARHGEF19, CERS2, AGFG1, SHKBP1, PSEN1, DDIAS, SEC14L2, SNX21, TMEM45A, KLK6, SLC25A32, GSN
